Set: Gamma-hydroxybutyric acidaemia C0268631 mouse GSE2866 sample 205
Species: Mus musculus
Database: Enrichr library Disease Perturbations from GEO
Study: GSE2866
Set type: genes differentially expressed in disease samples or models against controls
Resource: http://www.ncbi.nlm.nih.gov/geo/

Up-regulated or higher (292):
Pcp4, Myt1, Serinc1, Gm6570, Ash1l, Gng3, Gas1, Gpi1, Gm7426, Ap3d1, Pdcl3, Dnajb6, Atg12, En2, Rab18, Kat2b, Pla2g7, Enpp2, Tnrc6a, Gja1, Slc25a17, Cirbp, Uqcrc2, Sox2, Dctn3,
Actr2, Pgrmc1, Krtcap2, Hint1, Apod, Gabarapl1, Ndfip1, Zfp644, Hsd17b11, Marchf6, Mllt3, Nav2, Igf2, Zfand5, Dpm1, Ndufb9, Selenok, Ppp1cb, Calb1, Ank1, Usf2, Gstm5, Marchf7, Timm23, Slc12a2,
Ctsd, Ndufa5, Agt, Cox6a1, Rtn4, Mpc2, Scamp1, Cst3, Phpt1, Lgalsl, Wdr82, Rpl41, Pfdn2, Rpl27a-ps4, Pdhb, Dstn, Pja1, Sod1, Sec16a, Ddx6, Kcna1, Inpp5a, Basp1, Arl6ip5, Rpl10a,
Gm11353, Dynlt1a, Xist, GM20341, Degs1, Rpl34, Hint2, Atl2, H3f3a, Dnaaf10, Btg1, Gas6, Srsf5, Serp1, Ubb, Rps17, Ubl5, Tmem230, Rpl23a, Cd81, Txndc16, Ybx1, Ppp2cb, Rps24, Nop10,
Zic1, Fyn, Hpcal1, Gm15772, Rpl22l1, Rpl19, Uqcr10, Laptm4a, Ndufb3, Anapc11, GM19558, Kdm6a, Gad1, Vapb, Pfdn6, Rps28, Psmb1, Dhx36, Bsg, Ndufv2, Plk3, Lgmn, Jund, Ramac, Myl12a,
Srrm1, Chmp4b, Dip2b, Ndrg2, Rps10, Rbx1, Hk1, Rps19, Ctsl, Rtn3, Stk40, Itm2b, Tff1, Id4, Glrb, Acyp1, Slc3a2, Nptn, Anp32e, Atp5mj, Ap4s1, Tmod3, Skp1, Wbp4, Lrrc8a,
Ccndbp1, Rbm3, Dscaml1, Jtb, Ahcyl1, Fos, Atp6v1g1, Atp5po, Uqcrb, Rad21, Ago2, B2m, Zfp36l1, Rps27a, Gdap1, Atp5c1-ps, Gsk3a, Snrpd2, Calb2, Rps18-ps6, Gm10845, Gm11847, Akirin2, Ccnl2, Rps5,
Cep350, Dhrsx, Vdac2, Ndufb5, Tprg1l, U2af2, Hif1a, Mdh2, Cpe, Clk1, Ccni, Ppib, Ca8, Ddx5, Hspa5, Gm3724, Rps11, Cbx4, Rps3a1, Slc4a4, Anp32a, Xpr1, Cox17, Rpl5, Nedd8,
Ormdl3, Atp1a1, Cyb5a, Hspe1, Nap1l2, Rufy3, Tnks2, Rpl3, Pten, Polr2l, Rasa3, Rps27rt, Rpl18, Plekhb2, Rpl37, 1110004F10Rik, Gstm1, Gpm6b, Slc25a4, Igfbp2, Tspo, Hbb-b1, Ppp1r18, Gng5, Rmnd5a,
Vti1b, Mef2d, Rsrp1, Mapre2, Nr4a1, Dcaf12, Rpl21, Rps15a, Pvalb, Isca1, Rpl7, Macf1, Gtf2f2, Ubl3, Prnp, Cltc, Zwint, Ckb, Cox5b, Amfr, Txn1, Rps6, Igf1r, Cox6c, Atraid,
Id2, Astn1, Rps23, Dbi, Mtch2, Aldoa, Ctnnb1, Arhgap21, Elob, Nrep, Atox1, St8sia5, Pcp2, Actb, Micos10, Acot13, Dynll2, Rnf38, Ttr, Gabbr1, Mt1, Septin2, Atp6v1e1, Cox7b, Psma7,
Ndufc1, Fut8, Morf4l1, Steep1, Erh, Rraga, Rcn2, Atp5if1, Midn, Tmed7, Jarid2, Celf4, Scd2, Arfgap2, Hsd11b1, Hspa8, Washc2

Down-regulated or lower (308):
Uqcrq, Apbb1, Rac1, Mbp, Arf1, Adprh, Timm13, Ifitm10, Dab2ip, Ptgds, Abhd8, Retreg2, App, Trpc4ap, Tubb4a, Suclg1, Rhob, Septin5, Fez1, Rbm42, Aplp2, Akt1, Ywhaz, Abhd16a, Tuba1b,
Dbndd2, Eid1, Aldoc, Chpf, Rap1gds1, Hsp90ab1, Stmn1, Igsf8, Pea15a, Cnih2, Ptov1, Hsph1, Syt11, Tubb3, Arl2bp, Pus1, Anxa6, Rmdn3, Rab5if, Tpi1, Eef2, Hdgf, H3f3b, H1f10, Tagln3,
Atp6v0e2, Nomo1, Hdac5, Stip1, Tmem176b, Vamp2, Cox7c, Maf1, Zfp385a, Pacsin1, Trim28, Psmb6, Aamp, Atxn10, S100b, Klf13, Anapc5, Arxes2, Gabra6, Ndufv1, Snrk, Marcksl1, Tmem229b, Sncb, Rrp1,
Tubb5, Eif3c, Mal, Ak1, Tle5, Aco2, Slc35b1, Mprip, Npdc1, Cfl1, Hsp90aa1, Comt, Gabrd, Spock2, Cct4, Papss1, Mrpl4, Fkbp1a, Bmyc, Ndufa13, Gnb2, Gm4983, Hnrnpl, Fads1, Ogdh,
Ugt8a, Sqle, Spock1, Atp6v0d1, Scn1b, Tpgs1, Bri3, Necap1, Gaa, Pcdhga10, Pard6a, Nell2, Lamp1, Pgam1, Snx3, Uchl1, Rabac1, Tuba1a, Prkaca, Atp1a2, Ca4, Pcyt2, Aup1, Prr13, Ptms,
Prdx5, Wdr1, Eno1b, Calm1, Nfix, Ncdn, Tsc22d4, Rap1gap, Thra, Napa, Eif1b, Ndrg1, Fxyd7, Ubac1, Azin1, Smpd1, Cox7a2, Gdi1, Oaz1-ps, Ndufs2, Cherp, Snap25, Cd164, Grin2c, Maged1,
Usp5, Puf60, Gap43, Snap47, Cs, Txnl4a, Vsnl1, Prkcsh, Ywhag, Phb2, Kcnk1, Ergic3, Stmn2, Jup, Tmem259, Ldha, Wbp1, Pfn2, Bbln, Cnih1, Neurod1, Hopx, Tspan9, Akr1a1, Fastk,
Aatk, Thy1, Ltbp4, Gpr37l1, Rab11b, Arhgdia, B4galt6, Tst, Mt2, Polr2m, Pcsk1n, Pdxk, Acot7, Adrm1, Nfib, Med22, Wbp2, Ubc, Banf1, Tyro3, Srm, Atp9a, Pltp, Nipsnap2, Slc22a17,
Vps26a, Bcar1, Higd2a, Sumo3, Camk2b, Pcbp4, Grina, Tubb3-ps1, H3c14, Hsp90b1, Atp6v0c, Shf, Stub1, Capns1, Sptan1, Ddx39b, Eef1a2, Trim37, Slc6a9, Plp1, Laptm4b, Fscn1, Acly, Coro2b, Arpc4,
Gpd1, Wdr6, Flot1, Tspan7, Mat2a, Mlf2, Psd, Eno2, Nme3, Mt3, Ca2, Ppp2r1a, Cplx1, Inpp5j, Oxct1, Dipk1b, Elovl5, Rnf5, Prkar1b, Sgk1, Ncbp2as2, Nsf, Rnf10, Usp22, Rnf208,
Nfkbia, Gps1, Glo1, Gsn, Pura, Taldo1, Txn2, Hdac2, Rab4b, Cdipt, Fkbp4, Ptma, Slc32a1, Ndn, Nudt16l1, Trp53inp2, Snrp1c-ps2, Crmp1, Cbln1, Med27, Nnat, Prkcg, Prepl, Ciao1, Cdk2ap1,
Nutf2, Ptpa, Tef, Clptm1, Vtn, Uqcrc1, Pkm, Atxn7l3b, Eif3g, Yipf4, Epn2, Ppp5c, Dctn1, Ppdpf, Sirt2, Sptbn2, Pabpn1, H1f0, Syp, Sar1a, Chchd10, Mypop, Calm3, Smdt1, Nptx1,
Cog6, Atp6v0b, Atp2a2, Eif4a2, Tradd, Cdk16, Fkbp8, Pcsk2
